Organism: Homo sapiens
Source: Enrichr library L1000 Kinase and GPCR Perturbations
Set type: genes differentially expressed after knockdown, knockout, mutation or overexpression of the named gene
Resource: https://clue.io/

Up-regulated or higher (300):
ACHE, ACTL7A, ACVR1B, ADAM18, ADAM22, ADAMTS12, ADCY10, ADRA1A, ADRA1B, AFF3, AGRP, AKAP4, ANP32CP, AP3B1, APC2, APOBR, ARHGAP1, ASIC2, AVPR1A, B4GALT6, BTG4, C22orf31, CABP2, CACNB1, CACNB2,
CADM4, CAPN11, CATSPERG, CCAR2, CCL23, CCT8L2, CDH10, CDK13, CDKL5, CDX4, CEP112, CHRNA4, CHRNA6, CHRNB3, CHRNG, CLOCK, CNGB1, CNNM1, COL19A1, COL4A3, COL4A4, CREB1, CRYBA4, CSF1, CUL3,
CYP2A7P1, CYP2U1, DCAF13, DCHS2, DEDD, DGKE, DGKG, DGKQ, DLGAP1, DLGAP2, DNAAF8, DOT1L, DRD3, DRICH1, DSCR4, DSTYK, DTX3, DUSP7, DUX4L8, EPHA5, ERICH1, ERN1, F2RL3, FAM204A, FBXW10B,
FCGR1A, FGF5, FKRP, FLJ13224, FOXE3, FRMD1, FSCN2, FZR1, GADD45A, GHSR, GLRA1, GNAI3, GNL3LP1, GON4L, GP5, GPR137, GPR32, GPR4, GPR68, GPT, GSG1, GUCA1A, H2BC11, H3-4, HAP1,
HCN4, HCRT, HCRTR1, HES2, HLA-DOA, HOXB8, HTR7, ID2B, IFNA10, IFNA6, IFNW1, IFT22, IGSF9B, IKZF1, IKZF2, IL12A, IL9R, INCENP, INSRR, IPO8, IRGC, IST1, IVD, JAK3, KCNAB2,
KCNAB3, KCNC4, KCND3, KCNJ14, KCTD20, KDM4D, KIAA0753, KIF17, KLF15, KLHL1, KRT19P2, KRT32, KRT37, LATS1, LCOR, LIMK1, LLPH, LMTK2, LOC100130741, LOC145678, LOC646934, LRRN2, LYZL6, LZTS1, MAP3K13,
MAP3K2, MAPK8IP1, MASP1, MAU2, MBL1P, MC2R, MCF2, MEAK7, MECP2, MIER2, MINDY2, MSI1, MTMR10, MTNAP1, MTNR1A, MUC3A, NCLN, NECTIN1, NEU2, NEU3, NEUROG3, NHERF4, NMUR1, NOS1, NOVA2,
NPFF, NPHP4, NR5A1, NRDE2, NTN3, NUDT7, OCLM, ODAD2, OPRD1, OR10J1, OR2B6, OR2F1, OR2J2, OR3A2, OR7C1, OR7E19P, OSBPL7, OTUD7B, PAFAH2, PAPOLG, PAX3, PAX4, PCDH11X, PCDHGA11, PCYT1A,
PDE7B, PDZD7, PGK2, PHF24, PHKA1, PHLPP2, PI4K2A, PKD2L2, PKDREJ, PLA2G2E, PML, POM121L2, POU3F3, PPP1R37, PPY2P, PRX, PSPN, PTH1R, PTPRJ, PURG, R3HCC1L, RADX, RASA3, RBMXL2, RFX1,
RGS6, RNF17, RORB, RPS15, RS1, RUNX2, S100A5, SAA3P, SACK1E, SCAND2P, SCRN3, SEC14L4, SHANK1, SIGLEC8, SIRT4, SLC25A30, SLC25A42, SLC26A1, SLC2A4, SLC5A5, SLC7A4, SLC9A8, SMG6, SMG7-AS1, SMURF1,
SNTB2, SOX1, SOX2, SOX3, SP1, STX6, SUV39H2, TAF1, TAF4B, TAF6L, TAPT1, TAS2R9, TBC1D29P, TBX5, TBXA2R, TLR4, TP53AIP1, TREH, TRIM46, TSKS, TSSK1B, TSSK2, TUB, TULP2, UBE3A,
WDCP, WNT3, WRNIP1, YWHAH-AS1, YY1, YY2, ZBTB6, ZBTB7A, ZC3H7B, ZEB1, ZKSCAN5, ZNF132, ZNF154, ZNF174, ZNF205-AS1, ZNF221, ZNF343, ZNF460, ZNF667, ZNF79, ZNF821, ZNRF4, ZPR1P1, ZXDB, ZZEF1

Down-regulated or lower (300):
FGF17, C14orf93, ZNF638, ARMH3, TIMP1, MFAP3L, SPON2, DNAH2, WDR55, TRPV1, MLL4, FOXRED2, CAPN3, FLJ11710, JMJD4, TEX264, RECQL4, RPS29, LOC100507424, UBXN1, CYBC1, ACADVL, SPG21, SLC38A1, MRPS18B,
BAIAP2, CLASP2, DNAH3, BEST1, OR12D2, DPH5, FAAP100, TIMM8A, SETD1B, STX17, PEG10, IFNAR2, NDUFA9, CCT5, TELO2, RECQL5, PDE3A, WDR4, STMN1, SLC25A10, SNAPC5, DOCK1, TADA2A, RBCK1, CZIB,
WDR62, BIN3-IT1, HERC2P3, SPTLC3, GNAO1, BET1L, NEK1, TOE1, LGALS1, RNF2, THTPA, FRG1, HPF1, IL5RA, POFUT1, CELSR3, GPER1, H4C5, RBM12, CTDSPL, TMC6, MTHFS, NAGLU, ZNF408, SKIC2,
ZNF669, TUBBP5, IDH1, PLPPR2, MRM2, EEF1A1, OGFOD2, DAG1, KLHL28, SEMA3B, KRT23, EXOSC2, NDUFB11, SHANK2, FAM186A, SLCO1A2, CDH18, NPTX2, APBB3, RPL41, EIF4EBP2, A2M, WSCD2, KEL, ZNF37BP,
TMEM11, ITGB1BP1, DRG2, LOC647070, STAMBP, YIF1B, CEP162, B4GALT4, FBXO41, TMF1, PHF1, KIAA0586, GSTCD, TRIM62, PRKAR1B, SSH3, LARP7, SDC1, MYCNOS, GJB3, MUTYH, TTLL3, POFUT2, STEEP1, EFCAB11,
CGGBP1, PCBD1, RPL37, SPEF1, PQBP1, NAT9, ALG12, ASTE1, CRX, GRSF1, KIF24, EP400, HERC3, NENF, MUS81, TTC31, MINAR1, TMEM212, PGRMC2, POLA1, ELK1, ZNF335, LGALS13, PAFAH1B2, DNASE1L2,
BRS3, ANAPC13, TMEM109, CHAF1B, TNK2, RMND5A, PASK, RPA1, RPL32, FKBP4, RPL27, TIMELESS, DTYMK, VIPAS39, KLHL29, ZFR2, ARRB2, PIGC, B4GALT7, GABARAPL3, HTR6, CAPN10, KHDRBS1, ARHGEF10, EXOC7,
NPFFR1, RPS4X, SLC35F6, DOLK, POLR2I, AP1AR, TRGV5, RRP1, CLN3, COL6A1, SLC25A6, NAA80, SCGB1D2, RAD51B, AGPAT2, PLXNB1, RBMX, FOXD2, KRT8, ARAP1, PREPL, CDKN1C, KCNJ12, CAMK2N1, RBMX2,
C13ORF41, TPGS2, TBXAS1, HR, SLC35A1, SLC1A6, TMEM63A, ANXA2, MTMR8, TAGLN, RPS18, WNT8B, DNAJB12, CCDC134, TJAP1, LINC00328, RPL34, TRAV8-3, LRRC23, SETD1A, GDF15, MNX1, HSPB1, CHMP4A, PBRM1,
NSL1, AGPAT3, HAUS5, ZBTB7B, LOC644450, ITPR3, TLL2, SLC25A23, LINC01711, CYB561D2, NPHP1, AAGAB, CFL1, KEAP1, SFI1, PDLIM7, SHPK, LINC00472, SPIDR, SMPD2, SLC35H1, FHL3, XYLB, LRRC75B, ZSCAN16,
HTR1D, LRRC37BP1, SLC9A5, BLTP1, TMCO6, RPL30, DENND6B, RAB40B, PAGR1, LRRC20, HDAC6, SLC25A16, RPS27A, CCDC51, RPS13, GAGE1, KCNJ9, CYREN, DTNB, PFN1, ALDOAP2, CCDC57, THG1L, JMJD7, U2SURP,
ZSWIM8, OXA1L, PAQR4, DNM1, PPCS, APEX1, MED7, MYLK3, PODXL2, CRIPT, ULK2, SYT12, LRP2BP, SAR1A, HARS2, RPS27, C6orf47, PHF2, H2AC15, TRMO, PYCR1, IDUA, SLC39A9, DELE1, RFC5

Gene set: PRKCA knockdown 96h HEPG2
